# BRD-K90382497_GW-843682X_A375_24_h_10_um

Organism: Homo sapiens
Source: Harmonizome dataset LINCS L1000 CMAP Signatures of Differentially Expressed Genes for Small Molecules
Set type: small molecule perturbation
Association: gene-small molecule associations by differential expression of gene following small molecule perturbation
Measurement: gene expression by L1000 assay

Increased expression (66):
- 1060P11.3
- ABHD4 (abhydrolase domain containing 4, N-acyl phospholipase B)
- AKAP8L (A-kinase anchoring protein 8 like)
- AMIGO2 (adhesion molecule with Ig like domain 2)
- ANXA1 (annexin A1)
- ARG2 (arginase 2)
- ARL4A (ARF like GTPase 4A)
- ASNS (asparagine synthetase (glutamine-hydrolyzing))
- ASS1 (argininosuccinate synthase 1)
- ATF3 (activating transcription factor 3)
- ATF4 (activating transcription factor 4)
- BAG2 (BAG cochaperone 2)
- BCAT1 (branched chain amino acid transaminase 1)
- BIK (BCL2 interacting killer)
- CAV1 (caveolin 1)
- CCL5 (C-C motif chemokine ligand 5)
- CCN1 (cellular communication network factor 1)
- CD55 (CD55 molecule (Cromer blood group))
- CHAC1 (ChaC glutathione specific gamma-glutamylcyclotransferase 1)
- CITED2 (Cbp/p300 interacting transactivator with ED-rich tail 2)
- CLU (clusterin)
- CTH (cystathionine gamma-lyase)
- CXCL3 (C-X-C motif chemokine ligand 3)
- DNAJB2 (DnaJ heat shock protein family (Hsp40) member B2)
- DUSP1 (dual specificity phosphatase 1)
- E2F2 (E2F transcription factor 2)
- EGR1 (early growth response 1)
- ELANE (elastase, neutrophil expressed)
- FKBP11 (FKBP prolyl isomerase 11)
- FOSB (FosB proto-oncogene, AP-1 transcription factor subunit)
- GADD45A (growth arrest and DNA damage inducible alpha)
- GAS6 (growth arrest specific 6)
- GATA2 (GATA binding protein 2)
- GATA6 (GATA binding protein 6)
- GJA1 (gap junction protein alpha 1)
- GNLY (granulysin)
- H1-2 (H1.2 linker histone, cluster member)
- H2BC12 (H2B clustered histone 12)
- H2BC12L (H2B clustered histone 12 like)
- HBD (hemoglobin subunit delta)
- HBEGF (heparin binding EGF like growth factor)
- IFRD1 (interferon related developmental regulator 1)
- KLF2 (KLF transcription factor 2)
- MFAP5 (microfibril associated protein 5)
- MSX1 (msh homeobox 1)
- MYC (MYC proto-oncogene, bHLH transcription factor)
- NR4A3 (nuclear receptor subfamily 4 group A member 3)
- PLAGL1 (PLAG1 like zinc finger 1)
- PMAIP1 (phorbol-12-myristate-13-acetate-induced protein 1)
- PRF1 (perforin 1)
- PSAT1 (phosphoserine aminotransferase 1)
- PTGDS (prostaglandin D2 synthase)
- PYCR1 (pyrroline-5-carboxylate reductase 1)
- REXO2 (RNA exonuclease 2)
- RHOB (ras homolog family member B)
- RPA2 (replication protein A2)
- SERPING1 (serpin family G member 1)
- SLC7A11 (solute carrier family 7 member 11)
- SMIM7 (small integral membrane protein 7)
- SOX17 (SRY-box transcription factor 17)
- STAR (steroidogenic acute regulatory protein)
- STK38L (serine/threonine kinase 38 like)
- TCF7L2 (transcription factor 7 like 2)
- TNFRSF12A (TNF receptor superfamily member 12A)
- WT1 (WT1 transcription factor)
- XIST (X inactive specific transcript)

Decreased expression (71):
- ANO1 (anoctamin 1)
- ATP1B1 (ATPase Na+/K+ transporting subunit beta 1)
- CA12 (carbonic anhydrase 12)
- CCNF (cyclin F)
- CD59 (CD59 molecule (CD59 blood group))
- CDCA4 (cell division cycle associated 4)
- CDK1 (cyclin dependent kinase 1)
- CEMIP2 (cell migration inducing hyaluronidase 2)
- COL1A2 (collagen type I alpha 2 chain)
- COL3A1 (collagen type III alpha 1 chain)
- COL6A3 (collagen type VI alpha 3 chain)
- ENSA (endosulfine alpha)
- EPHA3 (EPH receptor A3)
- ERBB3 (erb-b2 receptor tyrosine kinase 3)
- ETV1 (ETS variant transcription factor 1)
- EYA1 (EYA transcriptional coactivator and phosphatase 1)
- FARP1 (FERM, ARH/RhoGEF and pleckstrin domain protein 1)
- FMO3 (flavin containing dimethylaniline monoxygenase 3)
- FN1 (fibronectin 1)
- GALNT6 (polypeptide N-acetylgalactosaminyltransferase 6)
- HMBOX1 (homeobox containing 1)
- HMGA2 (high mobility group AT-hook 2)
- HSPA8 (heat shock protein family A (Hsp70) member 8)
- IFIT1 (interferon induced protein with tetratricopeptide repeats 1)
- IFITM1 (interferon induced transmembrane protein 1)
- IGF1R (insulin like growth factor 1 receptor)
- IGF2BP2 (insulin like growth factor 2 mRNA binding protein 2)
- KCNJ15 (potassium inwardly rectifying channel subfamily J member 15)
- KLHL9 (kelch like family member 9)
- LONP2 (lon peptidase 2, peroxisomal)
- LYZ (lysozyme)
- MAFB (MAF bZIP transcription factor B)
- MANSC1 (MANSC domain containing 1)
- MARCKSL1 (MARCKS like 1)
- MGP (matrix Gla protein)
- MKI67 (marker of proliferation Ki-67)
- MMP12 (matrix metallopeptidase 12)
- MPZL2 (myelin protein zero like 2)
- NAV2 (neuron navigator 2)
- NES (nestin)
- NET1 (neuroepithelial cell transforming 1)
- NGRN (neugrin, neurite outgrowth associated)
- NISCH (nischarin)
- NREP (neuronal regeneration related protein)
- NUSAP1 (nucleolar and spindle associated protein 1)
- PEG10 (paternally expressed 10)
- PLIN2 (perilipin 2)
- POSTN (periostin)
- PTPRN2 (protein tyrosine phosphatase receptor type N2)
- PTPRZ1 (protein tyrosine phosphatase receptor type Z1)
- RHOBTB1 (Rho related BTB domain containing 1)
- RNASE4 (ribonuclease A family member 4)
- SELENOP (selenoprotein P)
- SERPINA3 (serpin family A member 3)
- SULF1 (sulfatase 1)
- TBX3 (T-box transcription factor 3)
- TF (transferrin)
- THBS2 (thrombospondin 2)
- TIMP3 (TIMP metallopeptidase inhibitor 3)
- TJP2 (tight junction protein 2)
- TM4SF1 (transmembrane 4 L six family member 1)
- TMT1A (thiol methyltransferase 1A)
- TOMM70 (translocase of outer mitochondrial membrane 70)
- TOP2A (DNA topoisomerase II alpha)
- TOPBP1 (DNA topoisomerase II binding protein 1)
- UBE2A (ubiquitin conjugating enzyme E2 A)
- UBE2C (ubiquitin conjugating enzyme E2 C)
- UCP2 (uncoupling protein 2)
- VCAN (versican)
- WWTR1 (WW domain containing transcription regulator 1)
- ZBTB20 (zinc finger and BTB domain containing 20)
